# Gvhd Syngeneic Transplanted Untreated GSE141663 2

Organism: Mus musculus
Source: Enrichr library RNAseq Automatic GEO Signatures Mouse
Set type: genes differentially expressed between conditions of a GEO RNA-seq study

Up-regulated or higher (250):
Actb Actr2 Adam10 Aif1 Anxa3 Arpc5 Atox1 Atp5f1c Atp5pb Atp6v1g1 Axl B2m Bax Bcl2a1a Bcl2a1b Bcl2a1d Bst2 Btf3 Calm1 Canx Capza2 Ccl12 Ccl5 Ccnd2 Ccng1
Cd52 Cd63 Cd74 Cd81 Cdkn1a Cfl1 Ciao2a Clec7a Coa5 Cops9 Cox4i1 Cox6a1 Cox6c Cox7c Cox8a Coxfa4 Csde1 Cstb Scp2 Ctsl Ctss Cxcl16 Cybb Dpysl2 Eef1a1
Eef1b2 Eif3e Eif3h Fau Fcer1g Fth1 Ftl1 Gabarap Gatm Gbp3 Gbp7 Gdi2 Gm10182 Gm10240 Gm10275 Gm10288 Gm12191 Gm12481 Gm13370 Gm15500 Gm15772 GM20390 Gm28438 Gm29216 Gm2a
Gm4149 Gm4332 Gm7536 Gm8730 Gm8815 Gm9843 Gnas H2-Aa H2-Ab1 H2-D1 H2-DMa H2-Eb1 H2-K1 H2-K2 H2-Q2 H2-Q4 H2-Q6 H2-Q7 H2-T23 H2-T27 Hcar2 Hint1 Hmgn2 Hnrnpa1 Cpd
Hprt1 Ifi27l2a Ifi44 Il1a Irf7 Itm2b Lgals1 Lgals3bp Lgals9 Ly6e Ly86 Lyz2 Milr1 Ms4a6c Ms4a6d mt-Atp6 mt-Atp8 mt-Co1 mt-Co2 mt-Co3 mt-Cytb mt-Nd1 mt-Nd2 mt-Nd4 mt-Nd4l
mt-Nd5 mt-Nd6 Myl6 Ndufa1 Nme2 Npm1 Oaz1 Pilra Plek Pomp Ppia Prdx1 Pros1 Psmb8 Psme1 Psme2 Ptma Ptp4a2 Rack1 Rpl10 Rpl10a-ps1 Rpl11 Rpl13 Rpl13a Rpl14
Rpl15 Rpl15-ps3 Rpl17 Rpl18 Rpl18a Rpl19 Rpl22 Rpl23 Rpl23a Rpl24 Rpl26 Rpl27-ps3 Rpl27a Rpl28 Rpl28-ps1 Rpl3 Rpl3-ps1 Rpl31 Rpl31-ps8 Rpl32 Rpl34 Rpl35 Rpl35a Rpl36 Rpl36a
Rpl37 Rpl37a Rpl37rt Rpl38 Rpl39 Rpl4 Rpl41 Rpl6 Rpl7 Rpl7a Rpl9 Rplp0 Rplp1 Rplp2 Rps10 Rps11 Rps12-ps3 Rps13 Rps14 Rps15 Rps15a Rps16 Rps16-ps2 Rps17 Rps18
Rps18-ps5 Rps18-ps6 Rps19 Rps20 Rps21 Rps23 Rps23-ps1 Rps24 Rps25 Rps26 Rps27 Rps27a Rps27l Rps27rt Rps28 Rps29 Rps3 Rps3a1 Rps3a2 Rps4x Rps5 Rps6 Rps7 Rps7-ps3 Rps8
Rps9 Rpsa Sdc3 Sdcbp Septin7 Serf2 Spp1 Sh3bgrl3 Slc25a5 Slfn2 Snx2 Sod1 Srgn Sri Stat1 Stmn1 Sub1 Sumo1 Tmsb4x Tpt1 Tspo Txn1 Tyrobp Ube2l6 Uba52

Down-regulated or lower (250):
Zfp710 Abcg1 Gcn1 B4galt3 Tmem204 Pcyt2 Gm28035 Zfp36 Slc25a37 Vps18 Btg2 Fmnl3 Plod1 Scamp2 Dennd1c Elmo1 Gmppa Frmd4b Ppox Ccr6 Atat1 Cyp27a1 Akna Eno3 Ip6k1
Zbtb48 Sirpa Pald1 Rab3il1 Ankzf1 Zfp868 Aup1 Tbc1d17 Hdac10 Camta2 4833420G17Rik Fnbp4 Vps9d1 Il16 Adap2 Nfam1 Abcc5 Ppcdc Ogt Srsf2 Msh5 Ecscr Arhgap22 Adrb2 Stx5a
Cyth4 Prpf38b Cdipt Tmem176a Gfm2 Slc39a7 Safb2 Pik3cd Dido1 Atxn2l Flcn Clk1 Pnisr Ddx5 Ddx17 Ttc14 Cdip1 Sgk1 Ccnt2 Lrrc8a Ppp5c Usp2 Cnpy3 Arap3 Srsf5
Uba7 Igflr1 Wbp2 Fgd2 Nisch Zfyve27 Dok3 2410002F23Rik Prpf39 Rsrp1 Czib Usf1 Exosc5 Snhg11 Irf5 Sall1 Tmem109 Adgrg1 P2ry13 Lrrc45 Zscan26 Prkab1 Spns1 Ccdc97 Rgl2
Fes Arglu1 Prmt2ip Snrnp70 Slc44a2 Tpm3 Sfi1 Numb Prkcd Tnfrsf1b Gmip Arhgap27 Lmf2 Atg101 Pck2 Stab1 Srgap2 Gramd1a Col27a1 Gdi1 Dhrs3 Nopchap1 Akap8l F11r Rps6ka1
Gal3st4 Elmo2 Fcrl2 Dpf2 Dtx3 Zfp646 Gtpbp2 Tmem119 Poldip3 Gga3 Cdh23 Dus3l Dalrd3 Gpr183 Arhgef40 Ing4 Ctns Cfap74 Kif21b 6030458C11Rik Sgta Tmem161a Zcwpw1 Csad Susd3
Isyna1 Sgsh Slc25a45 Rnf167 Abcc3 Cnppd1 Pias3 Slco2b1 Pyroxd2 Slc12a9 Tpst2 Trmt1l Kcnd1 Trim26 Farsa Rbm5 Gpr165 Srrm1 Luc7l3 Klhdc8b Ivns1abp Arhgap45 Ifngr1 Git2 Laptm5
Vgll4 Clk4 Inpp5d Pla2g15 Arrdc1 Gigyf1 Anks3 Arfgap2 Gm42927 Zfp263 Ints6l Miip Accs Pknox1 Slc2a5 Paqr7 Eef2k Htra2 Plod3 Thap3 Ptafr Unc93b1 Zfp691 Arhgap4 AC149090.1
Sh3bp1 Pnpla7 Sirt7 Wsb1 Cd37 Tcirg1 Rbm33 Slco4a1 Rnf135 Trem2 Arid3b Rasa4 Supt20 Mgat1 Tmem176b Selplg Leng8 Zfp740 Ctc1 Ccnl2 Il10ra Nckap1l Trim65 Mfng Tmem63a
Lpar6 Csf1r Hps4 Mafg Blnk Mlxipl Cln3 Ccnl1 Dnm2 Dynlt1c Irf3 Sec61a1 Gm20605 Ilk Otulinl Narf Matk Vsir Tia1 Cyp4f13 Srpk3 Rbm39 Engase TAZ Zcchc7

Study: GSE141663
